Organism: Homo sapiens
Source: Enrichr library LINCS L1000 Chem Pert
Set type: genes differentially expressed after treatment with a drug or compound
Resource: https://clue.io/

Up-regulated or higher (32):
- H2BC8 (H2B clustered histone 8)
- ZNF79 (zinc finger protein 79)
- ITGB6 (integrin subunit beta 6)
- HLTF (helicase like transcription factor)
- ZNHIT3 (zinc finger HIT-type containing 3)
- TBC1D13 (TBC1 domain family member 13)
- IQSEC3 (IQ motif and Sec7 domain ArfGEF 3)
- DLGAP4 (DLG associated protein 4)
- HTR5A (5-hydroxytryptamine receptor 5A)
- ATP2B1 (ATPase plasma membrane Ca2+ transporting 1)
- CHRD (chordin)
- ANKRD12 (ankyrin repeat domain 12)
- H4C3 (H4 clustered histone 3)
- PDE4DIP (phosphodiesterase 4D interacting protein)
- HUNK (hormonally up-regulated Neu-associated kinase)
- DYRK1B (dual specificity tyrosine phosphorylation regulated kinase 1B)
- CACNB1 (calcium voltage-gated channel auxiliary subunit beta 1)
- RPAP1 (RNA polymerase II associated protein 1)
- ZNHIT2 (zinc finger HIT-type containing 2)
- KCND3 (potassium voltage-gated channel subfamily D member 3)
- BIRC3 (baculoviral IAP repeat containing 3)
- PSIP1 (PC4 and SRSF1 interacting protein 1)
- KBTBD2 (kelch repeat and BTB domain containing 2)
- CD81 (CD81 molecule)
- AKAP13 (A-kinase anchoring protein 13)
- ITGB5 (integrin subunit beta 5)
- ZNF783 (zinc finger protein 783)
- PPP2R5D (protein phosphatase 2 regulatory subunit B'delta)
- PAN2 (poly(A) specific ribonuclease subunit PAN2)
- BEX4 (brain expressed X-linked 4)
- ATG3 (autophagy related 3)
- ZNHIT6 (zinc finger HIT-type containing 6)

Down-regulated or lower (24):
ASPH, HESX1, RETREG2, COPZ2, CAPNS1, DNAJC15, CCL5, MAMLD1, ABCA6, COMMD4, ZNF821, ZNF83, PPP1R7, LAMP5, GRN, NOP14-AS1, CEP85, EIF4EBP1, DHDDS, RECK, ASGR2, CENPM, ATP2A3, ABCA5

Gene list: CPC013 ASC 24H-stock1s-03920-10.0
